CRCGN014_HEPG2_3H:M21
Homo sapiens, Harmonizome dataset Carcinogenome Chemical Perturbation Carcinogenicity Signatures

triclosan 40.0 um perturbation at 3 h in HEPG2 (Carcinogenome)

Set type: small molecule perturbation
Association: gene-small molecule perturbation associations by differential expression of gene following small molecule perturbation
Measurement: gene expression by L1000 assay

Increased expression (1000):
TIMP2, PTGS2, GHR, SHB, UBQLN2, TERT, PLS1, EML3, DNMT3A, PTK2B, IL1B, NR1H2, UBE2L6, TRIM13, LYN, CCNA1, LOXL1, NOTCH1, CAPN1, MUC1, BZW2, SLC35A1, SNX7, TRAPPC6A, TIMM22,
CEBPD, PRKCQ, FCHO1, TGFB3, FUT1, CIAO3, MSRA, IFNAR1, ITFG1, RTN2, EMC10, CPSF4, ARL4C, ICAM5, CBR3, VAV3, CHAC1, STIMATE, ZBTB48, NFKBIE, ZBTB18, E2F2, CBR1, RAI14, NPDC1,
PLP2, BARX1, CORO1A, RAC2, SLC27A3, KIT, PRSS16, DYRK3, GFOD1, APOBR, GABRA4, PCDHGA11, NEUROG3, H2BC21, DOC2A, HERC6, BTK, SCN8A, IGFBP3, FSCN2, ZBTB3, MMP2, KIAA1614, CTSD, EDN1,
GPR63, HCN4, SATB1, HSF4, SPATA7, RHBDL1, GPATCH2L, CHST4, DUSP11, ST3GAL5, KIAA0319, PLCH2, FEZF2, SNPH, SH3BP5, PIK3CA, PPP1R13B, GPR85, GNAT2, SPI1, APOL5, FAABTP, STX4, LOC124900193, KERA,
C5AR2, SOCS2, ADRA1B, ELMO3, PTPN6, OMP, ARMCX5-GPRASP2, ARPIN-AP3S2, PNMA3, FGFR2, DAGLA, POLM, FRMPD4, STARD8, GHSR, CAMTA2, PTPRK, CAMK1D, WRNIP1, RDH16, GUCY2F, LGALS9C, VSX1, KCNA1, RPS6KA6,
SBDS, COLEC10, DRC11, NXPH3, LIN37, NOL3, SCRT1, AIPL1, GALR2, PTMS, STK10, CRIP2, ALX3, TRHDE, CLDN14, GPR50, CDX4, GBA3, SEMA7A, GJB5, RAB21, CACNA1C, GPRIN1, PPARD, PRR15L,
TAS2R3, FETUB, FBXL12, RXFP3, KIF26B, KLHL1, NMBR, AANAT, SLC6A12, ARMCX4, SLC9A3, BUB1B, GHRH, GNAT1, CDC42EP3, DOT1L, RFX1, GALNT8, CYCS, S1PR5, SIGLEC9, RTL8A, CSNK1E, BCL2L10, TEF,
ST8SIA3, ANGPTL3, GPR173, GRIK4, PRKAG2, OPRD1, NR5A1, TRIM46, NEU2, INSRR, SIRPA, CRYGA, TMEM223, PIK3R5, PTPN7, MEF2C, PEX11A, BNC1, VGLL1, NACAD, TSC22D3, BCO1, AP3B2, SEPTIN5, AURKB,
EPN2, PRKX, PLA2G4A, MAMLD1, TBXA2R, DCAF4, GJA3, EHD2, CKMT1A, GJA9, IL36R, H2BC17, OVOL3, JCAD, DNM1, HAO1, BPHL, NDST3, GPR132, P4HTM, TMEM40, FN3K, DUSP21, MMP13, MAPK11,
KCNJ4, GRIN2B, SSTR3, BAD, ZNF250, NEUROG2, H2BC3, MOCS1, KCNE1, CACNA1F, CABP1, EPN3, EFNA2, FGF12, GAS6, SMIM40, TDRD12, MLLT1, COL8A2, HPSE, IFT27, CYB561, PCDHA10, TULP1, ALAS1,
KIFBP, PTK2, WNT6, DCUN1D4, PMM2, KCNH1, GPR162, GRIN2A, MYCL, ARHGEF9, SOX1, ARRB2, H1-5, PRLH, RUSC2, CAB39L, P2RY4, DNAJB5, RRS1, KIAA0408, PSORS1C1, SCN3A, CABP2, UNC13A, UBE2W,
TNFRSF11A, NHLH1, PICK1, GABRR1, GYS2, ARHGAP8, LINC02210-CRHR1, NPY4R2, HSFX2, ZNF215, LBX1, ZNF362, POU4F3, ITIH1, PLXNB2, ADCY9, GJA5, MYBPH, OPN1MW3, ETS1, PITX3, ADCYAP1, IGFBP5, POU6F2, ZNF74,
NIT1, WASHC5, STARD5, TNFAIP8L2-SCNM1, EPHA7, JAG2, SYP, TNFRSF11B, DFFA, GNRH1, ANKRD37, CD200R1, EPHB2, KCND1, SYNPO2, DENND1B, LRIT1, DFFB, ADRB2, SSTR1, IKBKB, PGM5, DGKB, SAMD4B, ZNG1A,
ADM2, GUCY2D, DSE, ZFR2, FAAP20, GIPR, LIN7B, SLC4A3, SCRN3, IQSEC2, JHY, IMPG2, GPR68, CRX, FOS, QPCTL, PDE1B, ARHGAP22, E4F1, PRRG3, KRT32, H4C7, DNAI4, ADAMTS7, CCDC71,
NKX2-5, TENT4A, MAGEC3, LINC02854, OXCT1, TRPM2, KLK15, WNT4, KIF24, CACNB3, KIAA0930, SSTR4, NDUFAF5, HPCA, ZNF557, FAIM, PURG, ZBED2, VAV1, HABP2, SORBS3, ADH1A, H2BC6, ARHGEF16, ATP6V1B1,
A4GALT, ADRA2B, SHH, PFKFB3, SEC14L4, MOK, FGF5, TRIM2, CELSR1, PRMT8, PRAMEF10, MYO1F, P2RX6, EPHA3, PPP6R2, SOX2, CCDC57, GPR176, CYP2C8, TNFRSF6B, CCDC40, ZFPM2, ADIRF, AMELY, GPLD1,
CAPN9, ROM1, TRIM11, LMAN1L, ZNF623, EMX1, TRHR, PDE6H, NOVA2, PCDHA2, PAF1, FGF18, ATP2A3, GPC1, KIR3DL1, NCAPH2, GRM2, GPR25, KAT6A, MOGAT3, PROP1, MEST, NTN1, CLEC5A, KMT2D,
SPIDR, MMP24, CHRNB4, KCNJ5, CENPQ, FSHR, TMEM265, HAO2, TP53BP2, MAPK12, CEBPE, LGALS12, SLC10A1, CTBP2, TAS2R4, EPB41L4A, EDN2, SLC16A8, AVPR2, NHERF4, PDE4A, KANSL1L, EPS8L1, ANO2, CHRM2,
OR3A3, CASP10, PRKG1, CLBA1, ADAMTS12, HIC1, GNA15, NHERF2, CCRL2, SSTR2, CNGA1, CACNA1E, AGAP2, SERPINB2, CAMKV, DENND3, GP9, KCNB1, MYCT1, TMEM8B, TCEA2, PRTN3, LRFN3, STYK1, ETV2,
GDI1, BRSK2, RTL10, MED9, PCDHA9, REM1, NHLH2, NALF1, SOX14, TACR3, TP73, ROBO3, IL25, RBPJL, SPAM1, SEMA6B, CD1D, FBXW10B, TMEM259, ADRA1A, BHMT, HTATSF1, DOP1B, LGALS13, HTR6,
NTRK1, EPX, IFT54, TREM2, MAGIX, TAS2R13, GRM5, TLX2, CYP2A7, INHBC, OR7E24, OPLAH, MIMS2, VRTN, PLEKHH3, OGN, DYRK1B, TBX4, ABCG4, RYR2, KCNK5, KCNH4, ANKRD6, SRI, AJAP1,
SULF1, ADAMTS20, HCRTR1, NPHP1, TNNT1, JPH3, CCDC121, IFNW1, ENTREP2, CCDC144A, SLC2A4, CXCR4, ARSA, NMUR1, CABP5, MAPK7, RASAL1, TEX13A, CLIP3, EXO5, KIRREL1, GPR32, HTRA1, HOXB8, PCDHA6,
KHDC1L, DGKA, LRRC19, PPM1E, SLC18A3, PAX7, NRDE2, TBX5, OTUD7B, RAB43, ZHX3, SPEG, WNT7A, S1PR2, SIX6, LRRC49, FOXH1, ARHGAP4, ATP2B4, NEUROG1, FOXD3, DMPK, PRDM12, DYNC2H1, PLD2,
PLA2G2F, UGT1A8, DLK2, DRP2, CCKAR, VTCN1, CDH9, BEST2, GRB7, GNG13, RGL4, JPH2, LOC102723996, CBFA2T3, DBF4B, CYSLTR1, OR2J3, PITPNM3, PCLO, PALM, B3GALT5, SLC2A11, NPBWR2, C8G, GNL1,
ADAM30, CAMSAP2, PCK1, CYP2A6, HTR3B, NTN3, SDK2, FOXB1, PRKCG, TAS2R8, DNAH2, ADGRB2, TMEM143, PRODH, GRK1, NVL, MUC3B, AMPD1, CD300C, LPA, THSD4, MYBL1, AGPAT4, CNGB1, TAB1,
HOXA3, NENF, RORC, MMP24OS, MYH1, PCDHB8, MSH4, KCNJ14, ZNF234, AOC1, SPATA17, PPIL6, AP4E1, MC3R, CDH6, BDKRB1, GRIN2D, MPPED1, MYO16, WNT2B, ATOH1, RALYL, ANKS1B, POU3F4, PTPRB,
WDR46, CRLF2, YPEL5, TIGD6, KDM7A, GSDMB, SNTG2, AKT3, TJP3, ZKSCAN4, SLCO1B1, GDAP1, PAPOLB, CD300A, VWA7, DKK3, ANGPTL2, TULP3, RIN1, IL17RA, ANKRD2, RPS6KA1, CALM3, PRAMEF13, PDE9A,
HSPB3, PAX1, GPR21, OR7A10, NR1I3, SCN4A, FAM90A1, MACO1, HDAC9, CRYBB1, FGFBP1, LTC4S, MLNR, PLXNB1, GLT8D2, CDK3, EFNB3, VENTX, PPIP5K1, NCS1, PTPRU, RPGRIP1L, LCN2, FOXG1, ACOT11,
GRM7, ATP8B3, LOC122526780, CNTNAP3B, IMPG1, NT5E, FZD1, DUSP4, ZNF75D, SLC6A7, TLR3, USP29, PRDM9, PAX4, FBXL18, FGF8, SCN2A, KCNH6, ZNF34, PCDHB1, TRIM49B, MASP1, IL9, LRRC3, CDKL3,
MAP3K7, COL19A1, RNF17, SYNDIG1, MYBPC3, ATP2B3, NCR1, SYN1, FCN2, DRD3, TBX6, FAM204A, INHBA, INSM1, TCF7L1, ALX4, ZNF225, MSTN, STXBP5L, IQGAP1, CCL2, HTR1E, PTTG2, ACTL6B, RNASE12,
NXPH4, EPHB1, KCNC4, B3GALT4, MORN1, NOX1, SHOX2, CNTN5, IL10RB, SLC5A2, HLX, KCNV2, MSI1, SLC6A3, KCNA10, DOC2B, HCK, TOP6BL, SLC22A13, SORCS3, ANP32D, MRPS18C, CLEC10A, H2AP, IFT140,
MSLN, KMO, CNKSR2, PAX3, FUT5, CACNG3, DRD1, TNFSF18, BTBD8, RDH5, FFAR3, F13B, UTF1, MYOF, OR3A1, SPTBN2, TEC, ADGRB1, SLC22A2, GLI2, TAF1C, OR2B6, HOXB1, OR2J2, HS6ST1,
WNT3, USP53, TSNAXIP1, NGF, CALCRL, RAPGEF1, RPGRIP1, SLC30A4, SUGCT, ZNF780B, TRIM3, MN1, GLRA3, FOXC2, FAM246A, MTMR7, TES, SLC1A7, ERBB4, TEX15, OR5I1, CRYBA2, PLSCR1, GLRA1, TBR1,
PLG, CHRND, GSC2, NEUROD1, CEP70, CYP4A11, RIPK4, COL14A1, ONECUT1, AP3M2, CDH8, CPLX3, FOXL1, ZNF500, ULK1, TEX12, MAPK8IP2, ADCYAP1R1, SLC9A2, RALA, OR10H3, MMP23B, FOXD1, KRT3, FABP6,
BEGAIN, PPIAL4H, IRF6, FKBPL, CDX1, SYT13, MTFR1, KCNB2, ZIC4, CDH20, ARHGAP28, ZNF771, SARM1, INA, TAS2R10, VPS50, PDPN, CACNA1H, ZNF205, ACVRL1, RFPL1, TREX2, CCDC9, POU3F3, CARD9,
ERMAP, GRM4, AIRE, CATSPERH, HSF1, PPP4R4, RAD21L1, NAT8, AQP8, MEAK7, AIFM2, TYW2, INPP4B, MUS81, ADAM11, ENTPD2, CBFA2T2, SLC19A3, WNT7B, MCHR1, CACNA1G, PKD2L2, ZNF221, HRK, PRRG2,
THBS3, GTPBP10, PRDM5, PDE12, OR10J1, RGS20, HOXD12, ITGA8, PPP1R10, CACNA1B, RBM41, PARP6, CCDC134, H2AZ2, NECTIN1, RAVER2, PCDH11X, FPGT, IL22, RECK, AKR1C4, IFNA5, CSRNP2, AKAP5, OR11A1,
LTBP4, C2CD2, ANXA9, PKD1, CHRNA4, ADH1C, RAG1, SLC66A3, RPL39L, KRTAP5-3, SLC8B1, KCTD17, TUFT1, PDCD1, KCNIP2, USH2A, PKDREJ, CARD14, SCNN1A, PON1, CRHR2, GABRB3, SOX21, CDHR1, B3GALT1,
TFAP2A, OPCML, BRDT, ST18, KCNQ4, NSDHL, DRD4, EFCAB14, SCIN, CALCOCO1, IFT70A, CLDN17, GUCY1A2, IRGC, GPR87, ANO1, UCP1, CROT, CFAP43, PTPRC, CEMP1, TLN1, SIGLEC8, HES2, SIGLEC6,
PAPOLG, SLC8A1, NGB, WNT1, NRP2, MC4R, GPR27, ZKSCAN3, RFTN1, PTGER1, MMP9, DLX4, AP4M1, SLC16A2, SPATA6L, DNAJC28, PCDHGA9, DCC, HAND2, CDK20, GPR6, ZP2, KITLG, TRAPPC14, SLC17A4

Decreased expression (1000):
CDC25B, TIMM9, ENOPH1, THAP11, FASTKD5, IARS2, SNX6, SLC7A5, SLC25A13, SLC35B1, PPP2R3C, PSMG1, ETFB, CNDP2, IDH1, PROS1, MRPS16, ANXA7, TARBP1, CASC3, MRPS2, ZNF586, CD58, GNAS, STAMBP,
BLMH, GALE, PGM1, MRPL12, PUF60, ARFIP2, RNASE7, GLOD4, CASP7, FBXO7, PCBD1, EAPP, GET1, LRPAP1, STK25, CRYZ, B4GAT1, CHPT1, VAT1, PKIG, POLR1A, CLTC, HACD3, UGDH, ABCB6,
CDC20, AFG3L2, PGRMC1, CMC2, TWF2, ADI1, BCL7B, CDK4, PEBP1, DCK, HDAC2, TLCD3A, ACOT9, SLIRP, TXNRD1, DSG2, IDE, LBR, ASCC3, FKBP3, PSMD10, KLHL21, LYPLA1, ERH, KRT10,
NFIL3, CDC123, ADO, KIF2C, HMGCS1, AGMAT, MRPS7, UTP18, STMN1, DAG1, TOMM34, ASPSCR1, RTRAF, TSPAN6, CCNA2, COCH, LYRM1, NEDD8, PGAM4, CHEK1, LGMN, TSKU, TM9SF2, NNT, ABCE1,
COPB1, FTL, GDF15, RNPS1, TATDN2, ODAM, IQGAP2, FPGS, IBTK, HMOX1, MBNL3, TERF2IP, TRPC4AP, VPS26A, GCSH, CEMIP2, DCTD, TACC3, MRPL23, RPS29, BST2, STUB1, RNMT, BLVRA, TXLNA,
CHMP4B, CAPN7, FOSL1, CNIH1, ICAM3, RRAGA, TUFM, CCT7, ATMIN, UBE2E1, ATP6V0B, KDELR2, TCEAL4, MRPL19, MGST2, SEC23A, PRCP, RPS26, CASP3, USP1, PLIN3, HMGA2, THAP12, ARL6IP4, ATP6V1G1,
DKK1, RPS27, RPS6KC1, ARL6IP1, PAFAH1B3, SNX11, GTPBP6, AMDHD2, ELAVL1, EIPR1, CDK7, CDK6, NCK1, RPLP0, PAIP1, KIF14, ASF1B, YME1L1, VAPA, GAA, SNRPF, PLIN2, NIPSNAP1, JPT1, PSME1,
NDUFB1, SEC61A1, HSD17B11, SDHB, NAP1L4, SQSTM1, DRAP1, COMMD1, MSMO1, ZDHHC6, CCDC59, CDKN3, PRDX1, EDF1, NME1, ZNHIT3, NDUFC1, ASAH1, PRPSAP1, ALDH18A1, RPL23A, RPS4X, POLE2, DDX54, PPP1R8,
KDM1A, TOMM70, MELK, PHYH, MYC, GRSF1, IST1, RNF220, RPL41, METTL9, RPS13, SMIM10L1, MARCKSL1, ATP6V0C, EED, RPS17, BECN1, GTF2A2, PLEKHJ1, SELL, RPS23, XPO1, YTHDF1, EEIG1, PCCB,
RPL37, UBB, TMX1, DHRS7, UBP1, RPS10, CENPN, YRDC, MAPK6, EIF3B, RPL7A, WSB2, GPC3, MEAF6, RPL32, RPS18, STAM, RFC2, TBCA, LOC112694756, RPS3A, PHB1, HSD17B10, PMF1-BGLAP, CARMIL1,
CD320, JADE1, ACTG1, DHRS2, MAPK13, ISCA1, EBNA1BP2, ANXA5, RNF4, OLA1, BUD23, AAR2, IFRD2, RPLP1, ATP13A2, SELENOF, YTHDF2, RPL39, MCUR1, QDPR, UBC, PDIA5, RPS27L, DENND5A, SNF8,
PLOD3, RPP38, UQCR10, IDI1, EEF1A1, DYNLRB1, SNRPG, NCK2, CCT4, CCT3, PRPF39, TGFBR3, ANP32B, WDR1, MT2A, RPS15, UROS, KDM3A, SNRPE, DNAAF2, CLTA, ITPA, UBE3C, SHOC2, RBBP4,
LAGE3, CHST11, RPL27, PPM1H, HNRNPH2, RPL36, APOA2, WDR82, RPS15A, POLA1, ARPC5L, IFT25, SRSF9, TSEN2, SUMF2, MLEC, GALNT1, MSX1, APOA1, TRAPPC4, EMC8, SLC3A2, EPB41L2, ANAPC5, PLOD1,
CARM1, SNX5, ATOX1, ANP32E, CHFR, TSG101, HLA-DMA, ATRAID, KANSL1, SEC61G, PTPN12, MID1IP1, ADAM10, PIK3R4, TSPAN3, GLRX, ALG8, DUS1L, DENR, TIMM23, POLR2G, C2CD5, EIF4H, MRFAP1L1, HSPE1,
APOE, TCERG1, CASK, NCOA4, DNMT3B, PRPF18, HLA-A, MAD2L1, MEMO1, ECD, NOL11, TXNL1, MNAT1, POTEF, RPL9, SLC6A14, SEC61B, MAPK1IP1L, UBE2N, LASP1, SLC25A36, PPIA, RPS27A, SEH1L, RSAD1,
HNRNPR, RPN2, RPIA, ERP29, RPL13A, CHMP6, ATP6V0E2, FAM216A, DDX10, GNPDA1, NELFB, RAN, AGA, PIP5K1B, RPL7, RPL6, ZWILCH, DDX5, PSMD7, COX17, ARMCX6, RPS24, UBE2C, ATP5IF1, ATP1A4,
DHRS11, TRIAP1, RPS2, DDB2, SERPINA3, CCNB1, APOH, EMID1, STT3A, NDUFA1, B2M, PCYT2, WAPL, ATP1B1, TBX2, TCTN1, ANAPC1, DAZAP1, DEPDC1, ERAL1, CHCHD3, NME4, NIP7, RFK, SSUH2,
SLC2A8, ATP5F1E, VPS4A, SEPHS1, PRMT3, MRPL17, TRAPPC3, TPT1, PIP4K2A, FAM50A, CSE1L, RBBP7, CCDC90B, RETSAT, HACD1, TPX2, TSPAN14, ECI2, CCDC86, RPL30, PCNA, TXNDC5, SNAPC1, SLC5A6, CTR9,
RPL36AL, PSMD8, TLE1, RPS11, GTF2H5, PSMB7, DCPS, HAPSTR1, SMYD5, NARS1, SAMM50, TIMM8B, TMA7, NME2, YTHDF3, MPPE1, CD99, GCFC2, ALDH1A1, MBIP, TUBG1, SRPRB, ACAA1, POLDIP2, UTP20,
ZNF761, MAP3K1, SRRD, PTER, ARHGAP12, FABP5, ECHS1, HOOK2, TOP2A, PSMB3, RPS7, RPL27A, NIT2, GEMIN2, P4HA2, IGF2BP2, UIMC1, MRPL42, RNF10, MED28, RPL11, TBC1D4, TIMM13, ZNF593, SNX17,
DPM2, IPO5, OTUD3, CHCHD2, SLC37A4, MAGED1, EHBP1, SLC25A38, CDK2AP1, CCT6A, ARCN1, PABPC1, TTC27, MCM10, PSMA3, COL9A3, ARPP19, SUV39H1, LAMP2, GRAMD1B, PSMG2, XPNPEP1, CTPS2, PPP1CA, NAE1,
GOLPH3, RDH11, DHX29, RPL35, NPR2, AATF, CTSL, ABCC2, CDR2, ABCF3, TFB1M, RPS19, CPPED1, TBC1D3G, RRN3, CST3, MRPS35, CHI3L2, NLRP2B, XPO6, SLC35D2, SELENOP, TSPAN4, SOAT1, ARL6IP5,
ZNF443, RAB22A, POLR2I, PTGDS, MARCHF8, RCC1L, NUP37, HDAC1, PSME2, SNRPD2, WDR45B, PPA1, CD151, ERBB3, UBE2D1, PRPF4, SS18L2, ASXL1, NOLC1, ATP5MC1, GFUS, TMED1, EIF4E, HSD17B12, PYCR1,
SMN2, PLK1, SERBP1, SLC19A2, POLR3D, ATP5F1A, PIEZO2, PEG3, SMAD2, LSM4, BNIP3, SBNO1, TM9SF3, DNAJC9, S100B, HSDL2, NOP56, PGC, THOC7, HNRNPA2B1, URM1, PDF, OAZ1, HACD2, TMEM147,
PMPCA, ENTPD6, PPFIBP2, LRRC59, SLC39A6, UQCRQ, TRIM28, ATP5MJ, MRPS33, ANKRD10, SAP30, PRNP, LRIG1, VDAC2, RAB7A, RALB, PRMT1, IGFBP4, STAT1, TRA2B, FZD7, CKS2, AKAP8, RMDN1, WASHC4,
APPL2, LAMTOR3, EXOSC9, ANKRD40, EML4, DEK, DNAJC10, FN3KRP, SNRPB2, LAMC1, HSPA14, MYDGF, ZMYM2, FUCA1, NUBP2, SPTBN1, SMARCA4, SYNGR2, AXIN1, HLA-C, SMAP1, AHSG, RWDD3, MAP1LC3B, TMEM9B,
MTX1, TGFBR2, CXCL8, SSR1, NCOA6, GALNT2, ACTMAP, UBA2, TESC, CTNNAL1, MMD, F13A1, HPD, SNRPB, RETREG3, PRDX4, POP5, ATG9A, LAMTOR5, AZIN2, SLC25A46, HNRNPDL, AGTPBP1, SAE1, LAIR2,
RPP30, TARS1, IGF2R, CMPK1, PFDN2, BOLA2B, THRAP3, ETV4, MKRN2, SPHK1, TPM1, UNG, SSBP1, FUT8, SEC16A, POMP, BCLAF1, COPZ1, GADD45GIP1, BZW1, TRMT112, UAP1L1, NAP1L1, PTP4A2, IMPA2,
PDSS1, SLC41A3, UBE2M, GNG5, CBX3, PGAP2, KAT7, WDR12, NDUFA3, UFM1, RPS12, SMARCD2, RHEB, PRPS2, TMED2, TMEM11, NPC2, NPEPPS, NUDCD3, AKR7A2, ADNP2, GLB1, JMJD6, MRGBP, JTB,
IGFBP1, GABPB1, CPNE1, SPINK2, PRKCZ, RPS6KA3, USP33, ZFX, KPNA3, SCCPDH, EIF4EBP1, PAQR6, RPS25, NPLOC4, NELFCD, PTOV1, ACP6, TARBP2, G3BP1, PLAGL2, GMFB, TMEM135, HNRNPF, GPN1, FBXW4,
CDIPT, NDUFS5, NUP62, HRAS, SIRPG, PSMA6, DOLK, PTGES3, ABHD4, ANO10, RHOF, MEX3C, SUB1, CLNS1A, EIF3I, GYS1, ENDOG, PFKP, SEPTIN6, CDC42, UBE2S, MTPAP, DERA, FRG1, ATP5PD,
APOB, RAD23B, USP14, ARHGEF3, PEX10, NAALADL1, ISCU, SEC13, SRMS, RAB5IF, PCTP, CCP110, CKAP5, APOO, TMEM126B, HARS1, LSM3, UGT2B28, RFWD3, EXOSC8, TZMP1, SEPTIN9, GSTO1, LANCL1, RNF114,
CD59, GTPBP4, SOCS6, RSU1, PPARG, GNG10, PGAP6, POLR3K, PIH1D1, ASB9, DNM1L, FLVCR2, P4HB, CCL18, DLGAP3, MYL12B, H3-3B, SNRPC, RABEPK, MRPL46, MRPL3, TFPI, COMMD3-BMI1, EMC6, HEATR3,
MZT2B, LXN, RHOT1, TFG, ANXA3, NOAZFP, CHMP1A, AASDHPPT, ZDHHC24, CHSY1, FDX1, KLC1, MORF4L2, NUP205, NUP98, KARS1, PYGL, HNRNPD, PARP4, SPCS1, GMPPA, HSP90AA1, CPVL, AHCYL1, UTP3,
SLF2, GCNT3, SRSF3, RHOC, IL32, FOXRED2, COMMD3, SLC47A1, RPL19, TBC1D16, SRP54, ANKRD17, GPX4, CHUK, TRAPPC12, NES, EI24, XPOT, RPA3, PMP2, FBXL4, CNPY2, CARS2, BAG2, ABT1,
USP22, SEC31A, RELN, VCP, MICU2, PAAF1, CHKA, ABHD3, NPC1, ZNF672, PDCD5, CTSA, SNRNP25, HAS2, ATIC, TIPIN, ACSS3, IKZF5, PSMB5, COMMD8, PPP1CC, SET, MUL1, WDR83OS, CCT5,
SERPINI1, CBFB, RPS8, STX16, ESF1, RPL3, MACROD1, ZNF189, PPP1R2, DONSON, VMP1, TYR, YWHAB, UPF3A, STAU1, DARS1, PRSS2, DYNLL1, CCDC6, DHX15, ZFR, TP53, TAF9, SPG21, REXO4,
TUBA1B, UQCRH, SAC3D1, FIS1, CH25H, MTHFD2, GMDS, SUCLG2, ATAD2, ITGB5, CASP8, RBM4, PLA1A, STX18, G6PC3, POLR2F, PTX3, ARHGAP19, COQ2, ZNF274, BCAS3, MZT2A, PPP2CA, PPA2, UCK2,
CIRBP, IER3, ZMYND11, NUP43, TMEM100, DNAJB2, DBF4, RPL38, MGAT4B, HMGB1, EEF1E1, KRR1, MPZL1, BUD31, STX10, YWHAQ, WEE1, SKIC8, MGA, SIX1, E2F6, PTS, TAGLN, BLOC1S1, AKIRIN1,
PSMD14, RPL34, APH1A, CALM2, SOD1, PARG, NARS2, REXO2, DTYMK, RPP40, GNPAT, MTTP, SCAND1, AIMP2, EIF1, ELF2, SPAG4, PSMD9, EIF4G1, IMPDH2, PPID, APLP2, TM4SF1, CDCA3, CAPNS1
